Organism: Homo sapiens
Source: Harmonizome dataset Carcinogenome Chemical Perturbation Carcinogenicity Signatures
Set type: small molecule perturbation
Association: gene-small molecule perturbation associations by differential expression of gene following small molecule perturbation
Measurement: gene expression by L1000 assay

Increased expression (110):
ST3GAL5, CHMP6, E2F2, CERK, PEX11A, UBQLN2, DYRK3, COMP, ADO, PPARG, POLD4, GGT5, CASP2, IGHMBP2, YTHDF1, GARRE1, WDR76, HBB, GATA2, ANXA10, CPA1, GOLGA8A, AADAC, GAPDHS, TRAPPC6A,
TRIM46, PFKFB1, ZP2, HPR, APMAP, STK10, NOD1, CYP2E1, HSFX2, HOXA10, PRR7, UGT2B4, DDX51, KLHL35, RGSL1, NTSR1, XIAP, FOXE3, RAG2, ALOX15, NME8, CYP2C9, C8A, RUSC2, HERC6,
H2AB2, NDOR1, USP29, SLC2A2, LMOD1, ARFGAP1, NAA11, OR2B2, SLC17A2, NALF2, AQP7, OTC, ADH1B, APCS, RSPH6A, HGS, NEIL1, ASGR1, RRH, LOC100996750, POLE, POM121L2, CISH, INTS1, NBEAL2,
IL19, LECT2, TNN, MMP1, ARC, SLC66A3, ADAMTS9, ZFR2, CAPN11, FAM120C, BRDT, IAPP, MDM4, ZNF221, GRIN2B, DUSP28, MAFK, PTGIR, OR7A17, RPGRIP1, ALDH5A1, HHEX, ITGB1BP2, MTA2, GRK4,
UGT2B10, RFNG, IFNA21, ADAMTS20, S1PR2, ABCC2, TNFSF14, ANGPTL3, GYS2, FAM76A

Decreased expression (18):
- AKR7A2 (aldo-keto reductase family 7 member A2)
- COTL1 (coactosin like F-actin binding protein 1)
- BAG3 (BAG cochaperone 3)
- UFM1 (ubiquitin fold modifier 1)
- CDKN1B (cyclin dependent kinase inhibitor 1B)
- AKR7A3 (aldo-keto reductase family 7 member A3)
- NT5DC2 (5'-nucleotidase domain containing 2)
- RPS5 (ribosomal protein S5)
- EXOSC8 (exosome component 8)
- CCNB2 (cyclin B2)
- ALDH7A1 (aldehyde dehydrogenase 7 family member A1)
- ANXA2 (annexin A2)
- PROSER1 (proline and serine rich 1)
- TRIM44 (TRIM family member 44)
- BASP1 (brain abundant membrane attached signal protein 1)
- CAPZB (capping actin protein of muscle Z-line subunit beta)
- TSPAN3 (tetraspanin 3)
- PTX3 (pentraxin 3)

Gene list: CRCGN015_MCF10A.TP53.M_24H:B06
DMSO perturbation at 24 h in MCF10A.TP53.M (Carcinogenome)
